TREX1
Homo sapiens, Enrichr library LINCS L1000 CRISPR KO Consensus Sigs

Set type: genes differentially expressed after knockdown, knockout, mutation or overexpression of the named gene
Resource: https://maayanlab.cloud/sigcom-lincs/#/Download

Up-regulated or higher (245):
CRLF1, CCND1, PTGIS, SEC23A, SLC6A8, COMP, IPO13, NAA40, CCDC92, TGM2, EIF1AX, RXRA, DBF4, NUDT1, WASL, TOPORS, TPSB2, APLP2, DMBT1, RGS13, SIKE1, NYNRIN, SCAF11, PDE10A, NOTCH1,
BAG2, CBX6, AKR7A2, GAPDH, DNMT3A, PROM1, CCDC85B, PPP1R1A, CTSZ, TBL1X, CKB, FUBP1, DUSP2, TSPAN12, CSAD, SFTPB, AKT1, PMP22, ABCC5, LPCAT1, ASS1, GSE1, GTSE1, SEC24D, ANKRD17,
HDHD5, HOXC10, FIS1, VCAM1, CCNG2, NDUFA6, COL4A3, ADCY1, PHTF2, HMGB1, RARRES2, IFT81, SMYD3, MAD2L1, DEGS1, ELN, TPSAB1, TIMP3, LRBA, LAMB1, NBL1, WASF1, ZCCHC14, GSTA1, NUP50,
SCAF4, HAUS3, GMCL1, LRP5, FBLN1, DDAH1, EHD3, CITED2, HMGB3, XYLT1, KIAA0930, MGP, CKAP2, OLFM1, GPNMB, PCP4, ZNF423, KRT19, CREB1, LSS, HMGN4, HOXC6, FAM120A, KANK2, GATA2,
ECT2, AHDC1, SERPINF1, KDELR3, OSBPL10, FAM149A, HES1, SLC35D1, RAD23B, SACM1L, STK25, PRDX2, EPS8, EML3, LGR4, PDE9A, ADGRF5, TRAF5, DPM3, MIOS, PTPN13, CAMKK2, CBX3, PANK3, SMAD7,
PPP1R3C, PURA, CPB1, SDC2, GRAMD4, PRKCB, KIF1A, NPTN, FUCA1, SLC38A1, SLC3A1, EYA1, RNF6, PKD2, SLC37A4, GALNT11, BRINP1, DNMT1, TOX3, AKAP9, THSD7A, SCD, ANKRD36, FAM13A, ARID1A,
TPP2, TSPAN13, NDUFA5, OTUD3, TENT4A, HIRA, MID1, STK26, WSB1, RPRD2, NUP160, MAOA, TMEM134, RAMP1, PENK, MET, SKP2, SLIT2, GNG10, CXCL9, AP5M1, TMEM106B, TWF1, MTRR, PAXIP1,
AGR2, NNT, CEACAM6, DDX39A, PHACTR2, SFTPD, SERPING1, SMURF2, FASTKD3, GNG11, GOLGA8A, RACGAP1, ZNF331, SMARCC2, PTGER4, TRIB2, ATMIN, DGCR2, TMT1A, ARMCX3, LBR, SC5D, CEBPA, CALD1, SUZ12,
RBL2, MAP7, KCNS3, ISYNA1, GLS, RBPMS, TMEM158, EFEMP1, CDK13, CDH11, KLHL23, SLCO4A1, KRAS, CYB5R3, PFDN4, MRPL12, INSIG1, FAM3C, INPP5A, MN1, ESPL1, ADIRF, DENND1B, FNDC3A, ADARB1,
LAMA5, LDOC1, CDK8, STK39, KIF20A, ACTR2, ADCY9, LIMCH1, CHN1, CUX1, HIC2, SMC1A, KIF14, FZD2, RBX1, FGFR3, GRK2, GNA11, DLG1, GALNT14

Down-regulated or lower (245):
LMCD1, SERPINA1, GPM6B, SERPINB2, FLG, BAMBI, KLK6, NOLC1, S100P, ABHD5, KRT6B, BEX3, LGALS3BP, TNFSF10, HAL, CCL20, FCGBP, DSG1, TNFAIP3, S100A12, GLDC, FGF1, GPM6A, CD93, CXCL5,
MX1, AGT, FAH, ANK2, PADI2, EGR3, ATF3, SERPINB8, MX2, OASL, CXCL12, IFI44, SORD, FCN1, SAT1, UGT2B28, IER3, MCL1, STAR, FABP7, CTSS, HSPA2, MT1H, OPTN, SOX9,
NSG1, IL32, TNIP1, SNCA, AIF1, IFI35, KRT1, NRCAM, PDCD4, MMP1, ACAA1, IFIT1, ARG1, PDZK1IP1, TCEA1, PI3, TUBB2B, C3, VNN2, GPRC5B, CLIC5, SLN, PSAP, WWTR1, CYC1,
CX3CR1, SPARCL1, PMP2, KLK8, CD59, MT1X, TM4SF1, PODXL, IFI27, SPARC, MT1G, DLK1, GASK1B, CRYAB, MAL, EGR2, ZIC1, TRAF3IP2, KLK10, TRMT2B, NMI, SRPX2, CALML3, CLDN8, RCAN1,
SLC39A4, AZGP1, OPHN1, AZIN1, MMP7, USP7, OXTR, WNT5A, FAM171A1, GIMAP4, IL15, OLFML3, KRT5, PEG3, KLF6, TYRP1, MT1E, SRPX, SERHL2, PUF60, OAS1, HBB, SLC22A4, ANO10, KLF4,
KRT14, PLIN3, PLP1, TNNC1, CHL1, VNN1, CLTB, HSPA1A, PLAC8, CTSG, SCGB2A1, ANXA1, MUC5AC, TM9SF3, RASSF2, PTPRN2, ABLIM1, PTPRZ1, KRT2, S100A9, MT1F, KLK7, CALML5, RAB11FIP1, RSL1D1,
PALMD, KLK5, MSLN, RCN1, BCL2A1, CXCL8, NCF2, C5AR1, SPINK5, PRKCQ, SLC4A4, ALCAM, GABRP, SYNM, KYNU, GJA1, SLAMF7, BHLHE41, RNASET2, TCF7, CHI3L2, TARP, CAPN3, S100A8, LY6D,
CD36, ADAMTS5, PTX3, AQP3, AKR1B10, MARCKS, MME, VAT1, RELB, SLPI, EIF5A, RGS10, HEY1, EIF4EBP1, TF, MYOF, CDKN1A, NPIPB3, PPIF, MT1HL1, IFI44L, CSTA, A2M, FAR2, KIFAP3,
MNDA, STEAP1, POPDC3, HERC5, MRPL15, TCN1, AK4, CORO1A, FOSL1, ABCA8, IFI6, ITIH2, CRIP1, IFIT3, SELL, TRIM16, CARHSP1, RIPK2, RBP1, ISG20, CYBB, DNAJA3, LCP1, SP110, TSPAN8,
NTRK2, ADAT1, DKK1, CA2, FAM107A, LCN2, S100A7, DEFB1, RNASE2, ALOX5AP, KRT23, TUBB2A, MT2A, DDIT4, DRC9, PLAUR, MYBPC1, NEBL, HSPA6, LTF
